Organism: Homo sapiens
Source: Harmonizome dataset Carcinogenome Chemical Perturbation Carcinogenicity Signatures
Set type: small molecule perturbation
Association: gene-small molecule perturbation associations by differential expression of gene following small molecule perturbation
Measurement: gene expression by L1000 assay

Increased expression (9):
- RELB (RELB proto-oncogene, NF-kB subunit)
- SPAG4 (sperm associated antigen 4)
- GNA15 (G protein subunit alpha 15)
- CCL2 (C-C motif chemokine ligand 2)
- PLEKHJ1 (pleckstrin homology domain containing J1)
- HBA1 (hemoglobin subunit alpha 1)
- TIMM17B (translocase of inner mitochondrial membrane 17B)
- TXNL4B (thioredoxin like 4B)
- EIF4EBP1 (eukaryotic translation initiation factor 4E binding protein 1)

Decreased expression (10):
TES, COPS7A, VAT1, FASTKD5, KIF14, TM9SF2, DNAJA3, YME1L1, GDF15, HIF1A

Gene set: CRCGN015_MCF10A.WT.HP_24H:K16
isobutyraldehyde 101.79 um perturbation at 24 h in MCF10A.WT.HP (Carcinogenome)
